Organism: Homo sapiens
Source: Harmonizome dataset Carcinogenome Chemical Perturbation Carcinogenicity Signatures
Set type: small molecule perturbation
Association: gene-small molecule perturbation associations by differential expression of gene following small molecule perturbation
Measurement: gene expression by L1000 assay

Increased expression (24):
ST3GAL5, UBQLN2, SPAG4, KCTD5, KIF5C, PTK2, TBPL1, FZD7, ALDH1A3, SMARCC1, FKBP14, RRS1, PRR7, RNF11, HAND1, NUP155, MAB21L2, TMEM51, DFFA, BZW2, ABCC4, DDHD2, ASB7, RIPPLY2-CYB5R4

Decreased expression (23):
PSMB8, NLRP4, TIMP1, GRN, ATF5, UFM1, KRT14, MSMO1, PCCB, MT1X, DDIT4, CYP4F3, EXT1, STUB1, PSMB9, POLR2I, CEBPA, TUBA4A, VPS39, ETFB, POLM, ERBB2, SGK1

Gene set: CRCGN016_MCF10A.TP53.M_24H:O17
cyanazine 32.8 um perturbation at 24 h in MCF10A.TP53.M (Carcinogenome)
